# Corepressor Ncor Hdac3 Hypothalamus GSE92450 1

Organism: Mus musculus
Source: Enrichr library RNAseq Automatic GEO Signatures Mouse
Set type: genes differentially expressed between conditions of a GEO RNA-seq study

Up-regulated or higher (250):
Adgre1, Scn5a, Zfp968-ps, Vcp-rs, Gm28539, Prom1, Lifr, Ppp4r1l-ps, Pold3, Pmfbp1, Pctp, Synrg, Tnip1, Gh, Lgals3bp, Hsf3, Gabrr2, Slc29a4, Kmt2a, Med12, Mpeg1, Trim34a, Timp4, Atosa, Adam8,
Ntrk3, Qrfp, Shisa7, Gm7334, Dnah7b, Iqub, Sfi1, Gm3005, Csmd2, Scarb1, Trpv4, Hip1, Kmt2d, Dnah7c, Mrap2, Samd15, Tctn3, Cacna1i, Prkca, Farp1, Ahnak, Fam13a, Slamf9, Cckbr, S100a9,
Itgb2, Trim71, Pkig, Slc27a3, Dusp15, 4930521O11Rik, Hydin, Dnah2, Trrap, Ccl6, Lyrm7, Gbp5, Plce1, Dchs2, Ipcef1, Entpd4, Col6a5, Slc2a4, Nom1, Tle2, Gpr84, Esyt3, Psme2b, Slc25a28, Ano7,
Fam107a, Otof, Xdh, Gse1, Mdn1, Abca5, Gm20257, Smad3, Gm3500, Gm3724, Nnat, Calml4, Irgm1, Ttll3, Srrm1, Rnf213, D830030K20Rik, Syne4, BC022960, Samd7, Mmp17, Laptm5, Dzip1l, Ryr2, Rpl36a-ps2,
Ddi2, Synpo, Thbs3, Doc2a, Cabp7, Atp13a4, Ephx1, Sfrp5, Papss2, Prex2, Phyhd1, Abhd18, Pxylp1, Rpl27-ps3, Mertk, Gm2541, Syt2, Grhl1, Trh, Limch1, Cep70, Slc27a5, Naip1, Ctss, Mccc1,
Trpc2, Pou2f2, Gm6344, Npy, Cdt1, Serhl, Hpca, Fmo2, Parp12, Cfap65, Gm9493, Rec8, Lbp, Mmp11, Ap3m1-ps, Ctxnd1, Lefty1, Plvap, Foxj1, Cdkn1a, Drc8, Slc9a3, Txnip, Morn1, Cep89,
Btbd19, Prelp, Adgb, Hif3a, Ngb, Snapin, Vit, C030048H21Rik, Ermard, Gm14393, Sh3bp5, C4b, Gvin2, Ubr4, Nnt, Slc2a9, Ccdc80, Dkk3, Iigp1c, Pkd1, Ccn5, Mideas, Cish, Entpd4b, Abcc4,
Nme2, Aloxe3, Gbp7, Rere, Fndc8, Fam47e, Cpne5, Naaa, Epb41, Zbtb16, Stac2, Trpm3, Pkd2l1, Hebp1, Etnppl, Igha, Ksr2, Ndrg2, Bcas1, B4galnt3, Abca1, Gm10447, Slc11a2, Gm29609, Kcnip1,
Ece1, Vwa5b2, Tfap4, Ttn, Fxyd1, Clec7a, Ly6a, Cilp, Hmcn2, Nat8f5, Fam117a, Ece2, Stap1, Samhd1, Dpysl4, Fxyd6, Acmsd, Acot11, Gstm6, Slc1a5, C5ar1, Plin4, Ghrh, Dnah6, Ucma,
Smim1, Hipk2, Ace, Tmem43, Bbox1, Brca2, Gm5913, Dnah9, C1qtnf5, Zbtb46, Galnt15, Tgm2, C3, Grik4, Odc1, Nts, Cacna1e, H2ac19, Lrp2, Gramd2a, Acss3, Csnk2a1-ps3, Cgn, Neurl3, Arl4d

Down-regulated or lower (250):
Abca8a, Abcd2, Abhd12b, Adamts4, Adamtsl4, Adcy1, Adcy8, Adgra1, Adnp, Adra2b, Adrb1, AI593442, Akap19, Anks1b, Anln, Ano5, Anxa6, Aox4, Ap2a2, Apcdd1, Atp2a1, Atp2b1, Atp6ap2, Atrnl1, Auts2,
Bhlhe40, Bok, Btbd3, Btn2a2, C1ql1, C1ql3, Ca2, Calm1, Camk2n1, Cast, Cd247, Cd59a, Cdk5r1, Cdkl5, Chdh, Cldn11, Cldn19, Cnksr3, Col12a1, Col25a1, Coro2b, Cpne4, Csf1r, Cx3cl1, Ddah1,
Cit, Diras2, Dlgap1, Dsg1c, E2f1, Edaradd, Emp2, Enc1, Endou, Hlf, Epha4, Epha7, Epn3, Epop, Erbb3, Erich5, Etv1, F930015N05Rik, Fa2h, Fabp7, Fam163a, Fam237b, Far2, Fau, Fbxo32,
Fgfr2, Fjx1, Foxp1, Frem3, Fscn1, Fzd10, Gabbr1, Gabra4, Gabrd, Rgs16, Gdf9, Gja1, Glud1, Gm15446, Gm19963, Gm2223, Gm9830, Gpat2, Gpr12, Gpr151, Gpr4, Grb14, Grm1, Grm4, Gsn,
Gtf2a1l, H2ac25, Hrh3, Hsph1, Igf1, Igfbp5, Ildr2, Inhbb, Inpp4b, Irag1, Itgb4, Itm2a, Iyd, Jup, Kcnc2, Kcnd2, Kitl, Klf6, Klk6, L1td1, Lama2, Lef1, Lrrtm1, Lrtm2, Map6d1,
Marcks, Mb21d2, Mctp2, Mef2a, Mfge8, Mgll, Msmo1, Napepld, Ncan, Ncdn, Necab1, Nell1, Nell2, Nexn, Ngf, Nkd1, Nkx3-1, Nr1d1, Nr2f1, Nsmf, Ntng1, Ociad2, Ogfrl1, Osbpl3, Oxr1,
Pakap, Pcdha3, Pcdhb10, Pcdhb6, Pcdhgc3, Pcp4, Pcsk2, Pde7b, Pdlim2, Pdp1, Pgm2l1, Pkp2, Plcb4, Plekhg1, Ppm1l, Prkcd, Prkcg, Prkch, Prox1, Pstpip2, Ptges3-ps, Ptpn3, Ptpn4, Pttg1, Rab37,
Rab3c, Ramp3, Rap1gds1, Rasd1, Rasgrp1, Rasl11a, Reps2, Rgs3, Rgs4, Rgs5, Rgs7bp, Rims3, Cck, Robo2, Rora, Rorb, Rreb1, Rtn4, Rtn4rl1, Secisbp2l, Serpinb1a, Serpind1, Shank3, Shc3, Shisa6,
Shisal1, Shox2, Slc15a2, Slc17a6, Slc17a7, Slc22a21, Slc24a3, Slc29a1, Slc6a9, Slco1c1, Slco2b1, Slitrk6, Smim13, Sntb1, Spock3, Sprn, Stmn1, Stmn4, Stum, Stxbp6, Sv2b, Synj2, Synpo2, Syt1, Syt9,
Tafa4, Tanc1, Tcf7l2, Tlcd4, Tll1, Tnnt1, Tox, Tox3, Trim59, Trpm6, Tspear, Ttc19, Ttll7, Ugt8a, Vav3, Vdac1, Wls, Wnt9b, Ywhah, Zfp365, Zfp804a, Zfp968, Zfp992, Zic1, Zmat4

Study: GSE92450
